# SCN9A knockdown 96h A375

Organism: Homo sapiens
Source: Enrichr library L1000 Kinase and GPCR Perturbations
Set type: genes differentially expressed after knockdown, knockout, mutation or overexpression of the named gene
Resource: https://clue.io/

Up-regulated or higher (300):
PMCHL1, CMKLR2, PFDN4, ANKRD55, MTERF3, STMN3, HTR1A, TAF1C, HCCS, IFT57, GJA3, CTSL, C5AR2, MRPS10, LMNA, OPN1SW, MRPS12, SERPINA3, SFI1, RGR, DNAAF8, URB1, FLJ13224, ZNF442, DIXDC1,
USP27X, CD300C, MGC2889, ADAM8, TMEM208, LOC100131298, ABO, GLI2, CAMSAP2, TRPM8, MASP2, ACKR5, SIKE1, HEXA-AS1, CIAO3, PTPRU, IL4, PTAFR, GEMIN8, HTR7P1, ZNF613, FLAD1, ASCC1, INTS14, BMP8B,
NOP16, WRNIP1, WWP2, RNF10, ITFG2, BUD31, OR7A10, H2BC11, LRRC3, GCKR, NR1I2, TMEM143, NAP1L4, AXIN1, ERCC1, RNF122, TTLL4, ZNF224, ITIH3, NOX3, EPB41L5, DLGAP1, CYSLTR1, GRPEL1, SLC6A2,
OBI1, EIF3M, IL23A, NHLH2, OR7C1, FGGY, UBASH3A, PPARA, HOXC10, SCARB2, FKBP15, CACNA1S, CELF1, ZNF195, BRS3, NEUROG2, VRK3, SPINT3, GCC1, ADCY9, A4GNT, MYL4, DDX27, TLK2, PREX2,
GAS8-AS1, TRIM13, FAM224A, RGS12, ATP11A, RGS14, EHF, PRDM11, SIX6, SEPTIN6, ABL1, SGCA, ADAMTS2, TBX4, INTS3, ATF6, SAG, OR10J1, ZNF576, CD82, VAV2, PDX1, SLIT3, DNASE1L1, MTMR8,
DOC2A, HES2, PLA2G15, NCR2, ANKMY1, CACNA1E, MID2, ARL6IP4, ACTL7B, LIMK2, LLPH, CYTH2, ANGPT2, MAGEB3, NPHP1, PPP1R7, CIRSR, PDE4A, SPAG11B, BAG1, TRIM15, SLC18A3, CTSS, CYSLTR2, POFUT2,
ZNF124, FAM163A, LATS1, CDKL1, RPL37, HTRA2, ZNF419, FGF16, NR5A1, COLQ, RAB33B, PDCD11, MRAS, GNAT2, H2BC14, SMARCAL1, ENOX2, PTP4A1, LMAN2, PTEN, PCDHGB5, WNT3, PNPLA4, HAND2, YIPF6,
DCUN1D2, LOC100507630, DLG5, TIAM2, XCR1, UBE2H, BTG2, TREX2, GRM8, ACO2, MYH15, TAS2R3, LAT2, KLHL18, ZNF12, TMEM8B, FLJ11710, BTRC, PVT1, MGAT3, CDC16, LIMD1, HSPA4, PDLIM3, FGF5,
DHX16, MAGEB1, IL9R, HCRTR1, MECP2, PRR14L, LOC389906, WSCD2, KLF17P1, TBX2, PKNOX1, MTSS2, CHAT, PCDH7, RYK, FGFR3, KLKB1, RREB1, AKIRIN2-AS1, SAP30BP, HCG4B, LOC100287483, NECTIN1, MMP15, ZNF222,
INHBA, EIF2AK1, GPR132, POU4F3, CHRNA1, TGIF2, ZNF79, PPM1E, PTH, FAM106A, NFE2L1, B9D2, ABCC9, MTNR1A, LPO, TAF7, TRIB3, IRX4, EXPH5, PBOV1, NEUROG3, TRMT9B, MAPK4, TNMD, SIRT4,
IGH, BCL2L11, FAM215A, PHKA1, PLAAT2, EPB41L4A, FOXD2, IL17A, LIN37, NOP14-AS1, ATP8B3, RABEPK, CPNE1, DSG1, PCDHGA8, TRIP11, LOC100131532, TERF2, RAB38, DUSP11, MEGF8, SNRK, TAPBPL, PSKH1, PYGB,
TBX1, GPER1, GPR75, H2BC13, KIF25-AS1, RXRG, KCNB2, GLUD2, MYB, HS6ST1, MMP24, LOC51145, GPR85, TMEM238L, DAXX, IGSF9B, TBC1D8B, TUBAL3, KIAA1654, FPR3, PEX16, PHOX2A, CHRNB4, LZTS1, SHC1

Down-regulated or lower (300):
GP1BA CACNA1A TSR2 VPS35 HILPDA RRH ELK4 HLA-F-AS1 SLC14A2 GIP MTMR3 REEP4 RPS4X ERC2-IT1 EEF1G TIAM1 CDCA8 CDC25A DPY19L1 KCNC3 SLC39A9 APOL6 AZI2 UBE2L6 DCAF13
TRD VDAC3 MPZL1 RPA2 HS3ST3B1 SSX1 CFDP1 IGHMBP2 CTR9 FLOT1 IL19 FBXO7 CATSPERG CMKLR1 MNT BZW1 MRPL49 PPP1CC SIRPB1 SPAG7 SH2D3C HYDIN IPO7 MTMR12 CNOT9
SSX3 RALB EEF1A1 PRODH2 CYP3A43 MEPE CDC45 UNC13B ZFX ADPRH PRMT5 SLC2A8 CBL CTNNA3 FBXO41 KCNN1 PPP6R3 KIFC1 PLAC4 DSCC1 SNIP1 WWTR1 APLP1 CD5L RPS8
SLC39A1 ETV6 NAA50 GLE1 GLT8D1 POLR2A AURKC MAP1LC3C PHF8 PAX9 CD160 RABL3 KIR2DL2 MAPK1IP1L RAB2A HSDL2 IL21 PPIA ARK2N ABCB1 CNTLN GDI2 LGALS1 RRN3P1 CLDN18
ENDOU CD3E TNFSF8 B4GALNT1 ZBTB14 SSTR1 REEP2 PSMC3IP DUSP22 SUOX KRT38 AKR1C2 UTF1 WDR4 MCM2 IFT52 DDX46 ADAM20 SUZ12P1 RPL7A AP3B2 GABPA HIRIP3 CLEC3B KIF5A
PLSCR4 RPL12 OR1A1 NUP42 LLGL1 TLK1 POT1 WDFY3 BFSP1 INCENP RFX7 ATP6V0A2 BAX CMPK1 KIF18B CSF3R RPL13A H4C5 MXRA7 CEP55 ZDHHC17 ZNF286A TPI1 DDX60 ORC5
MRPL48 CD38 CP FOLH1B CHEK1 YEATS2 MAP1B AKR1C1 VEZT SAGE1 SMG6 DLX6 FEZ2 ANKRD40 CHRNB1 MET NNMT SH2D2A TMEM97 RBL1 SLC5A7 UBE2C TSPY1 NPLOC4 NSL1
WWOX RPS12 BTN1A1 RAB27B TSPAN14 HUWE1 CENPN DNAJC9 TRIM58 RPL21 RRP7A ACE2 FAM86C1P LMAN1 LILRA6 KRT85 GCNT2 ABHD10 LINC00328 CAMK2B ENOSF1 PATZ1 SGCB E2F8 WNT16
M6PR RPL41 ZWINT NMT2 PDGFB RBM48 RPS18 PRELID3A MBIP CCSER2 RXRB SIRT3 ACBD4 NDC1 SKIC2 TNFRSF9 MTHFD1 SLC12A5 CST8 PPP3CB MYO6 TBL1X BBS4 PRPS1L1 PPP1R12A
LCAT TMPRSS5 MKLN1 PUS7 ALKBH4 GSTM4 TRGV5 FEV TAF9B ADISSP STRA6 FPR2 PFKL MPRIP GSAP MPP2 AKR1C3 CAPRIN2 ANXA2P2 USP13 DLD RPL27 TRAM2 PAK1 SLC9A8
RFPL1S CDC27 SRSF9 CD1B PIGC PSMG2 RPS6 ZNF76 SCNN1G PHTF2 SUMO1 NACA4P UPK3A CSN3 S100A6 TNFAIP2 HS2ST1 FKBP3 RUNX2 TXNRD1 GTF2E1 BRIX1 BEAN1 SPX RPL6
SUZ12 UTP20 TMCO1 CHST10 PRKAA2 RPS10 KPTN EFHD2 NR2F2 JADE2 LYRM9 P2RY13 KANSL3 NUP85 CNR2 KIR3DX1 TAAR3P ZKSCAN3 KCNK7 TAPBP COX8A EMID1 TMEM14A PYGL CCT4
